Organism: Homo sapiens
Source: Enrichr library Sciplex Drug Perturbation Signatures 2025
Set type: genes differentially expressed after treatment with a drug or compound
Resource: https://jaspar.elixir.no/

Up-regulated or higher (496):
ABCC4, ABHD5, ABL1, ACD, ACSM3, ACYP2, ADCY10, ADD1, AFF1, AFF4, AGAP1, AHCTF1, AHI1, AHNAK, AIRIM, AK3, AKT2, AMMECR1, ANK1, ANKIB1, ANKRD13C, ANKRD17, ANKRD27, ANO10, ARHGAP12,
ARID1B, ARL13B, ARL6IP6, ASAP1, ASCC1, ASH1L, ASL, ASXL1, ASXL2, ATAD2B, ATF6, ATG13, ATOSA, ATP11B, ATP13A3, ATP2B1, ATP2C1, ATP5F1E, ATP6V0D1, ATP6V1C1, ATXN2, AUH, AVL9, BABAM2, BAZ2B,
BCAT1, BCL2L1, BCL6, BICD1, BMP2K, BMPR1A, BMPR2, BRAF, BRD10, BRIP1, BRWD1, CA8, CAMKMT, CAPZA2, CATSPER2, CATSPERB, CBFB, CCAR1, CCDC91, CCM2, CD2AP, CD58, CDK5RAP2, CDYL, CHD6,
CHD8, CHD9, CHST11, CIP2A, CLIC4, CMC4, CNOT4, COG5, COG7, COLGALT2, COP1, COX6C, CPED1, CRLF3, CS, CSAD, CSMD1, CSPP1, CUX1, DCAF6, DCAF7, DCBLD2, DCHS2, DENND1B, DENND4C,
DGKI, DHRS3, DHRS7B, DHX36, DIPK1A, DLG1, DNAAF9, DNAJC6, DOCK8, DPY19L1, DPYS, DYM, DYNC2I1, ECI1, EDARADD, EDEM3, EEIG2, EFCAB14, EIF3H, EIF4E, EIF4G3, ELAPOR2, ELAVL1, ELOVL6, EMC3,
ENOX2, EP400, EPB41, EPS15, ERBIN, ESCO1, EXOC2, EZR, FAM13A, FAM168A, FAM193B, FAM89A, FASTKD1, FAXDC2, FBXL20, FBXO11, FLOT1, FRYL, FYCO1, GALM, GALNT2, GATA2, GATAD2A, GATAD2B, GDNF,
GEMIN5, GGA3, GNAQ, GOLGA3, GPHRA, GPR107, GRB10, GRB2, GTSF1, H2BC15, HBG1, HBP1, HDAC1, HDAC4, HDAC8, HECTD4, HELQ, HIPK2, HIRA, HMBOX1, HMBS, HSDL2, HUWE1, HYCC1, IARS1,
IL12RB2, IMMP2L, INPP5B, IPO9, ITCH, JAK1, JMJD1C, KCNH5, KCTD20, KDM1A, KDM4C, KDM6A, KEL, KHDC4, KIAA0232, KIAA0319L, KIAA1328, KIF13A, KIF13B, KLHL2, KMT2A, KRT8, LARP1B, LARP4B, LATS1,
LMO2, LONP1, LRP12, LTBP1, LUC7L3, LYN, LZIC, MAN1A1, MAP2K1, MAP2K5, MAP3K20, MAP4, MAP4K3, MAPK8IP3, MARCHF8, MARK3, MBNL1, MBNL2, MBTD1, MCU, MED12, MED13L, MFSD11, MFSD2B, MGAT5,
MICU1, MINDY2, MINK1, MITF, MLLT10, MMP12, MOB1B, MPG, MRPL20, MRTFB, MTHFD1L, MXD4, MYB, MYH10, MYL4, MYO18B, MYO1D, N4BP2L2, NBEAL1, NCOA1, NCOA6, NEB, NEO1, NETO2, NF1,
NFAT5, NFIA, NOSTRIN, NPEPPS, NPL, NSD2, NSD3, NSUN4, NUP133, OGA, ORAI2, OSBPL6, OSBPL9, PACSIN2, PAFAH1B2, PARD3B, PCDH9, PCMT1, PCNT, PCSK6, PDE7A, PDS5A, PDSS2, PDXDC1, PFKFB4,
PHF14, PHF21A, PHKB, PICALM, PIGL, PIGU, PILRB, PIP4K2A, PKN2, PLA2G12A, PLCB1, PLD3, PLEC, PMM2, POLN, POM121, POU2F1, PPCDC, PPM1E, PPM1H, PPP6R3, PRAME, PRCC, PRDX2, PRDX5,
PRKAA1, PRKAR2B, PRKCA, PSMA4, PTH2R, PTK2, PTPN4, QRICH1, QTMAN, R3HDM2, RAB10, RAB1A, RAB3GAP1, RAB6A, RABEP2, RABGAP1L, RABGEF1, RAD18, RAD21, RAN, RAP1B, RBL1, RBM41, RBM6, RCL1,
RCOR1, RELN, RERE, RESF1, REV1, RFX7, RGS10, RNF10, RNF130, RNF138, RNF182, RNF217, ROBO2, RPL35, RPLP1, RPS11, RPS27, RPS8, RPS9, RPTOR, RSL1D1, RSU1, RUNX1, SAP130, SCARB1,
SCFD1, SCLT1, SCMH1, SCYL1, SDC3, SDCCAG8, SDHC, SEC11A, SEC31A, SELENOF, SERTAD2, SIRAL2, SIRT1, SLC25A13, SLC25A21, SLC25A42, SLC27A2, SLC30A10, SLC30A9, SLC6A9, SLC7A11, SLC7A5, SLC9D1, SLCO2B1, SMG1,
SMG5, SMIM14, SMTN, SMYD3, SND1, SNX1, SNX6, SNX9, SORT1, SOX6, SPATS2, SPCS2, SPDYA, SPPL3, SRSF11, SSBP3, SSH2, ST3GAL2, STAT2, STAU1, STAU2, STK24, STK38, STRN3, STX8,
SUSD1, SUZ12, SYNGAP1, SYNRG, SZT2, TAFA2, TALDO1, TANGO2, TAPT1, TBC1D5, TCF12, TCF3, TCF7L2, TENM1, TFF1, TFPI, TFR2, TFRC, TGFBR1, THOC2, TLK1, TM9SF3, TMCO1, TMEM131L, TMEM164,
TMEM165, TMEM245, TMEM50A, TMEM63B, TMLHE, TNRC18, TNRC6B, TP63, TPD52L1, TRAK2, TRAPPC13, TRIM24, TRIM33, TRIM44, TRNAU1AP, TRPS1, TSLIG1, TSPAN5, TTC28, UBE2I, UBE2Q2, UBE2R2, UBXN2A, UBXN7, UFD1,
UIMC1, UPF2, UQCRC1, USP12, USP34, USP6NL, UTRN, VCF1, VKORC1L1, VPS8, WDPCP, WDR33, WDR45, WDR73, WIPI1, WNK1, WNT5B, WWOX, WWP1, XIAP, XPO4, XPR1, YARS1, YY1, ZBTB20,
ZBTB35, ZDHHC14, ZER1, ZFAND3, ZFAND6, ZFC3H1, ZFPM2, ZFX, ZFYVE28, ZHX3, ZMYND8, ZNF100, ZNF124, ZNF169, ZNF251, ZNF33B, ZNF385D, ZNF609, ZNF638, ZNF804B, ZNRF1

Down-regulated or lower (500):
ABL2, ACACA, ACTG1, ACTN4, ACTR2, ADD3, ADGRE2, ADGRE5, ADGRV1, AIG1, AK1, AK2, AKAP9, ALG13, ANP32A, AOPEP, AP3B1, ARHGAP17, ARHGAP21, ARHGAP24, ARHGAP6, ARID2, ARL15, ARRB1, ASCC3,
ASPH, ASPM, ATAD3A, ATL2, ATL3, ATP2A2, ATP5MC3, ATP6V0A1, AXIN1, BAZ1A, BCKDHB, BCLAF1, BDP1, BOD1L1, BRCA1, BRD4, BSG, BTBD1, CALN1, CALR, CAMK2G, CAMSAP1, CANX, CAP1, CAPN7,
CARD11, CBL, CCDC57, CCDC88A, CCNI, CCNY, CCT3, CD44, CDCP1, CDK6, CEBPZ, CENPE, CENPF, CENPP, CEP152, CERS6, CES2, CFAP161, CFLAR, CHD1, CHD4, CHML, CIAO2A, CKAP5, CLTC,
CMSS1, COPE, COX8A, COXFA4, CR1L, CSE1L, CSNK2A2, CTBP2, CTR9, CTSB, CTSC, CTSH, CWF19L2, DARS1, DCP2, DDOST, DDX10, DDX39B, DDX50, DDX54, DDX56, DENND1A, DENND5A, DFFA, DHCR24,
DIAPH1, DNAJC1, DNAJC9, DNMT3B, DST, DYNC1H1, DYNC1LI1, EEA1, EIF3A, EIF3I, EIF4B, EIF4G1, EIF5B, ENO1, EPRS1, ERCC6L2, ERP44, ESRRB, ESYT2, ETF1, ETV6, EWSR1, EXOC1, EXOSC7, EYA3,
FAF1, FAM222B, FASN, FBXL13, FBXO17, FDFT1, FGF13, FKBP5, FLNA, FLNC, FOXK2, FTL, FUBP3, G3BP1, GABRG3, GALK2, GAPDH, GART, GATA1, GBE1, GCLM, GLO1, GLYR1, GMPR, GNAS,
GNGT1, GNL2, GNPDA1, GORASP2, GPATCH2L, GPHN, GSPT1, GSTP1, HADHA, HCFC1, HERC1, HIP1, HLCS, HMGCR, HMGCS1, HNRNPA2B1, HNRNPU, HPCAL1, HSP90AA1, HSP90AB1, HSP90B1, HSPA5, HSPA9, HSPB1, HSPG2,
IFT25, ILRUN, INO80, IQCB1, IQGAP1, ITFG2, ITGB1, ITPRIP, JAK2, JUP, KANSL1, KAZN, KDM5B, KHDRBS1, KIF14, KIF18B, KIF2A, KIF4A, KLHDC10, KLHL8, KMT2C, KPNA6, KTN1, LAPTM4B, LAPTM5,
LARP4, LBR, LIMA1, LIMS1, LIN9, LMNA, LMTK2, LOC112694756, LONP2, LRBA, LRIF1, LRPPRC, LSM12, LTBP4, LUC7L, LYRM4, LYRM7, MACF1, MAP4K4, MAPK1, MAPK8, MARCHF3, MCAM, MCM8, MDM2,
METAP1, MIB1, MKI67, MLXIP, MORF4L1, MORF4L2, MRPL13, MRPL48, MRPS18B, MRTFA, MSN, MTIF2, MTPN, MVD, MYCBP2, MYO3B, NANS, NAP1L1, NASP, NCAPG2, NCBP1, NCOR2, NDC1, NDFIP1, NDUFS1,
NFATC2IP, NFATC3, NFE2L1, NIBAN1, NLRP1, NMU, NOC2L, NOL10, NOL8, NOL9, NOP58, NPAT, NPC1, NRDC, NSRP1, NUCB1, NUP153, NUP210, NUP98, NUSAP1, OGDH, OGFOD1, OLA1, OSBPL3, OTUD7B,
P4HA1, P4HB, PA2G4, PAFAH1B1, PARD3, PARN, PCED1B, PDCD11, PDCD6IP, PDE8A, PDIA3, PDIA6, PDXK, PEX14, PFKP, PGPEP1, PHACTR4, PHC3, PHIP, PHTF2, PIAS1, PIF1, PKIB, PKM, POLE2,
POLR3A, POT1, POTEF, PPARD, PPARGC1B, PPIP5K2, PPM1G, PPP1R9B, PPP2R5E, PPP4R1, PPP4R3B, PPP6R2, PRKAR2A, PRKCSH, PRKDC, PRKX, PRMT3, PRPF40A, PRPF8, PRR11, PRRC2A, PRRC2B, PRRC2C, PSMA1, PSMD1,
PSMD11, PSMD2, PSME4, PTP4A2, PTPN1, PTPRA, PTPRC, PUDP, QSER1, RAD9A, RANBP10, RBBP8, RBM15, RBM20, RBM3, RBMX, RCC1L, RDH11, REPS1, RFC2, RFC3, RFX2, RHOG, RNF213, RORA,
RPL11, RPL29, RPL30, RPLP2, RPS5, RPS6, RPS6KA5, RRAS2, RRBP1, RSBN1L, RTN3, RYR1, SAMSN1, SBNO1, SCD, SCG3, SCN9A, SEL1L3, SEMA3A, SEPHS2, SEPTIN11, SERBP1, SERGEF, SETD2, SF3B3,
SH3BP5, SIK3, SIN3A, SKA2, SLC20A1, SLC25A1, SLC25A37, SLC2A3, SLC38A1, SLC39A11, SLC6A6, SLC71A2, SLC7A6, SMCHD1, SNRPA, SNTB2, SON, SORCS1, SOS1, SPATC1L, SPIDR, SPTBN1, SQLE, SRBD1, SRRM1,
SRRM2, SRSF3, SRSF4, SSBP2, SSH1, SSR1, SSX2IP, ST3GAL3, ST6GAL1, STAG2, STAT3, STIL, STMN1, STRBP, STT3A, STXBP5, TAC4, TAF13, TAF2, TAF4B, TAOK3, TASOR2, TBCD, TFCP2, TIAM2,
TIMP1, TJP1, TLE5, TLN1, TMEM63A, TMPO, TNKS, TNPO3, TOP2A, TOX4, TPI1, TPM4, TPR, TPX2, TRAPPC8, TRAPPC9, TRIM56, TRMT10B, TTC17, TTC7B, TUBA1B, TUBB, TUFM, TYK2, UBC,
UBE2E3, UBE2K, UBE2L3, UBE2N, UBE2Z, UBE3A, UBL4A, UBN2, UBR5, UBTF, UBXN4, UCHL5, UCK2, UNC13D, URB1, URI1, USO1, USP47, USP48, VASP, VIM, VMP1, VOPP1, VPS13C, VPS39,
VTA1, VWA8, VWDE, WASL, WDR20, WDR70, WSB1, XRCC2, XRCC5, YEATS2, YES1, YIF1B, YWHAB, YWHAG, YWHAZ, ZC3H13, ZCCHC8, ZFPM1, ZFR, ZNF106, ZNF292, ZNF346, ZNF804A, ZNHIT6, ZYX

Gene set: K562 ENMD-2076 L-TARTARIC ACID 1ΜM 24H
